Gene set: Adenosine_SW 1088
Species: Homo sapiens
Database: Harmonizome dataset Tahoe Therapeutics Tahoe 100M Perturbation Atlas
Description: Adenosine perturbation in SW 1088 cell line (Tahoe Therapeutics)
Set type: drug perturbation
Association: gene-drug perturbation associations by differential expression of gene following drug perturbation
Measurement: gene expression by RNA-seq

Increased expression (100):
VEGFA, MT2A, MYH9, SERPINE1, HLA-B, COL6A3, IL6, B2M, CALR, MAP1B, SPARC, ITGA3, CD44, COL5A1, GBE1, MSN, LIMS1, TOP2A, CST3, CALM2, ITGA2, BNIP3L, ENO1, EEF1A1, LRRFIP1,
FTH1, HLA-A, GSE1, EGFR, RAD51B, PLEC, NAV1, AKAP12, ITGA5, COL7A1, BNIP3, MCL1, TGFBI, P4HB, SMURF1, MYLK, STC2, RUNX1, PTPN12, ACTR2, LDHA, HIVEP2, MKI67, ECE1, RPS12,
PRRC2C, UBE2D3, NCOR2, MPRIP, NOTCH2, EFNA5, AGAP1, HILPDA, NFE2L1, RALY, SMTN, SYNJ2, NEMF, ANKRD11, SMYD3, PRELID2, ZMIZ1, BRD2, FAM120A, RPL9, RO60, SRRM2, TMEM51, RPL28, RIGI,
SLK, NRXN3, OPTN, ATP2B4, HSP90B1, BSG, PDIA6, TPST1, STAT1, PDIA4, EFHD2, FN1, FAM193B, PRKRIP1, BUB3, POTEF, HOOK2, MAP2K1, FLNA, KIF5B, TFPI2, SRGAP1, CDYL, ATXN7, CALM1

Decreased expression (100):
- IGFBP3 (insulin like growth factor binding protein 3)
- GAPDH (glyceraldehyde-3-phosphate dehydrogenase)
- HSPA5 (heat shock protein family A (Hsp70) member 5)
- HYCC1 (hyccin PI4KA lipid kinase complex subunit 1)
- ZC3HAV1 (zinc finger CCCH-type containing, antiviral 1)
- CALU (calumenin)
- AHNAK (AHNAK nucleoprotein)
- LOX (lysyl oxidase)
- ERRFI1 (ERBB receptor feedback inhibitor 1)
- ANXA2 (annexin A2)
- UBE2H (ubiquitin conjugating enzyme E2 H)
- VCL (vinculin)
- FNDC3A (fibronectin type III domain containing 3A)
- LOC112694756 (uncharaterized LOC112694756)
- CXCL8 (C-X-C motif chemokine ligand 8)
- CAV1 (caveolin 1)
- GLIS3 (GLIS family zinc finger 3)
- CADM1 (cell adhesion molecule 1)
- SEMA5A (semaphorin 5A)
- NRP1 (neuropilin 1)
- TRA2A (transformer 2 alpha homolog)
- WTAP (WT1 associated protein)
- CAPZA1 (capping actin protein of muscle Z-line subunit alpha 1)
- PPP6R3 (protein phosphatase 6 regulatory subunit 3)
- TMSB10 (thymosin beta 10)
- FAF1 (Fas associated factor 1)
- RICTOR (RPTOR independent companion of MTOR complex 2)
- HNRNPA2B1 (heterogeneous nuclear ribonucleoprotein A2/B1)
- MARCKS (myristoylated alanine rich protein kinase C substrate)
- BRAF (B-Raf proto-oncogene, serine/threonine kinase)
- ANKIB1 (ankyrin repeat and IBR domain containing 1)
- SEC31A (SEC31 homolog A, COPII component)
- COL1A2 (collagen type I alpha 2 chain)
- DLG1 (discs large MAGUK scaffold protein 1)
- RPL35A (ribosomal protein L35a)
- PCM1 (pericentriolar material 1)
- MORF4L2 (mortality factor 4 like 2)
- CLTC (clathrin heavy chain)
- TAX1BP1 (Tax1 binding protein 1)
- GNB1 (G protein subunit beta 1)
- RAB1A (RAB1A, member RAS oncogene family)
- NKTR (natural killer cell triggering receptor)
- PHLDA1 (pleckstrin homology like domain family A member 1)
- MAP4 (microtubule associated protein 4)
- KDM3A (lysine demethylase 3A)
- ASPH (aspartate beta-hydroxylase)
- UBC (ubiquitin C)
- H3-3B (H3.3 histone B)
- ZNF292 (zinc finger protein 292)
- PTMA (prothymosin alpha)
- COL3A1 (collagen type III alpha 1 chain)
- CFDP1 (chromatin remodeling protein CFDP1)
- RAI14 (retinoic acid induced 14)
- ELF2 (E74 like ETS transcription factor 2)
- RBM39 (RNA binding motif protein 39)
- CLINT1 (clathrin interactor 1)
- CALD1 (caldesmon 1)
- MYOF (myoferlin)
- FSCN1 (fascin actin-bundling protein 1)
- VMP1 (vacuole membrane protein 1)
- MAPK8 (mitogen-activated protein kinase 8)
- AOPEP (aminopeptidase O (putative))
- UFM1 (ubiquitin fold modifier 1)
- MEF2A (myocyte enhancer factor 2A)
- GARS1 (glycyl-tRNA synthetase 1)
- UBE2V1 (ubiquitin conjugating enzyme E2 V1)
- SUCO (SUN domain containing ossification factor)
- ALCAM (activated leukocyte cell adhesion molecule)
- SOD2 (superoxide dismutase 2)
- SRSF11 (serine and arginine rich splicing factor 11)
- COG5 (component of oligomeric golgi complex 5)
- DSCAM (DS cell adhesion molecule)
- SDC4 (syndecan 4)
- TMEM123 (transmembrane protein 123)
- ZNF207 (zinc finger protein 207)
- RABGEF1 (RAB guanine nucleotide exchange factor 1)
- KMT2C (lysine methyltransferase 2C)
- MKLN1 (muskelin 1)
- STC1 (stanniocalcin 1)
- HIP1 (huntingtin interacting protein 1)
- TAGLN2 (transgelin 2)
- BIRC6 (baculoviral IAP repeat containing 6)
- CUL3 (cullin 3)
- SRPK2 (SRSF protein kinase 2)
- ETS1 (ETS proto-oncogene 1, transcription factor)
- AHR (aryl hydrocarbon receptor)
- SCAF11 (SR-related CTD associated factor 11)
- RAB31 (RAB31, member RAS oncogene family)
- EIF2S3 (eukaryotic translation initiation factor 2 subunit gamma)
- SPDYA (speedy/RINGO cell cycle regulator family member A)
- ZNF133 (zinc finger protein 133)
- WAC (WW domain containing adaptor with coiled-coil)
- FKBP10 (FKBP prolyl isomerase 10)
- SMCHD1 (structural maintenance of chromosomes flexible hinge domain containing 1)
- ARHGAP24 (Rho GTPase activating protein 24)
- SEMA3A (semaphorin 3A)
- ZNF609 (zinc finger protein 609)
- GRIK5 (glutamate ionotropic receptor kainate type subunit 5)
- SCARB2 (scavenger receptor class B member 2)
- RLF (RLF zinc finger)
